RXFP1 knockdown 96h A375
Homo sapiens, Enrichr library L1000 Kinase and GPCR Perturbations

Set type: genes differentially expressed after knockdown, knockout, mutation or overexpression of the named gene
Resource: https://clue.io/

Up-regulated or higher (300):
ATG5, CEP290, MMP12, NUDT2, SORCS3, EWSR1, IRF5, HP1BP3, TMEM156, ARPIN, PSME3IP1, DAB2, LAMC2, SLC17A1, RABL3, ASMT, RHBG, AOC4P, LOC100134713, DRC9, PDE12, HSD17B4, DLX5, OR2H2, MKS1,
COL19A1, ZMAT5, NOL10, NPHS1, CDK2, ZBTB22, CDC14B, FAM76A, KCNA4, CTRL, DDX49, PSG11, ZC3H14, SLC7A4, AFDN, CD209, IFNA16, EID1, LONRF3, NYX, KLF5, AKAP4, ZNF280B, NCSTN, LILRB3,
ZNF133, PDGFB, TBL1Y, H1-10, DDX60, SLC1A4, LSM2, ONECUT2, NFASC, CSPG5, IREB2, MARK2, RLN1, ANP32A-IT1, TCAP, RASAL2, PPARA, COQ7, TRABD, TRMT9B, BORCS8, GAD1, WBP4, NOL7, SLC25A30,
OTULINL, SPIN2A, SOX1, LINC01963, CA5B, STEAP1, KLC2, GRM7, TWF1, CUL4A, METTL16, LMO1, YY2, ZMYM6, ZSWIM8, JHY, YIPF1, CDKAL1, B3GALT4, DPY19L4, DDX43, POU3F1, MRPS18C, PCDHA10, TAF6L,
PPP2R1A, PLSCR2, RNGTT, C5AR2, ARHGAP22, H2BC10, CHRNB4, PRICKLE3, TMEM131, VAC14, AGPAT4, SYT13, PAX8, PRKCE, SOCS6, COX6A2, PCSK1N, ZCWPW1, NRDE2, BCKDHA, CPNE6, MEGF8, FAM224A, PLAAT2, GLA,
CCSER2, HFE, RIN3, TAF9, TMOD2, NR1D2, PITX2, ZKSCAN8, HTRA2, GPSM2, KCNJ4, CLCN1, PPP2R5B, DUSP26, C9ORF38, EFNB1, LIFR, PREX2, PTPN11, EXD3, DCC, ALDH4A1, PCDH8, HES1, UST,
TSPAN1, NEUROG3, MSH2, PAPOLB, GABBR2, GNL3LP1, INTS7, DHX34, CEP164, FMO5, DOK2, SLC12A3, RTL8C, SCNN1A, EDIL3, LLPH, ARHGAP24, LARGE1, SERTAD3, SLIT1, LOC92249, ART1, EDC3, KLHL1, ZMYM2,
SCN2B, GLUD2, KCNA2, IL21, URB1, IFT27, FN3K, EHD4, CAB39L, EPCAM, DLX6, NXPH4, OR7C1, CCNP, TERF2, NLGN4X, ARL3, KLHL28, PPP4R4, HACL2, ABR, VENTXP1, NOX3, ELOVL4, PHAF1,
CHAT, TEX41, CANT1, NPHS2, DNTTIP2, TBC1D1, GPR37, SLC22A6, SLC35A3, HPX, LOC100507164, MED31, RWDD2A, ATPAF2, FZD8, OR7E47P, ADAM20, LRRC37BP1, FKBP4, ID2, SLC38A7, RBMS2, WNT16, CDR2L, KCNK13,
GNAO1, C8ORF60, TNNT3, CNOT2, RABEP1, GAGE1, ZSCAN12, RGSL1, GNB5, IRS1, WNT8B, EPS15L1, GLP2R, TAOK3, STAM2, ZKSCAN1, PACS1, SLC5A7, IFT140, CYRIB, TRMT2B, IL12B, RBM4B, LAMA1, BRD7P3,
VRK3, VGF, OTUD7B, TJP1, PRR3, RDX, MRAS, FABP3, CDK5, ID3, GRPR, BCAN, HSF2BP, PTPN6, UPK1B, MINDY2, ELOVL5, LOC100507630, LOC100294145, KIAA0319, MLNR, SLC35E1, TNNI3K, FBXL18, KCNG1,
RABEPK, KPNA1, DNM2, FLOT2, SSTR3, ANKRD17, PCID2, OLIG2, LINC00474, PHF14, CEP152, HRK, MDM2, SEC14L5, LOC100287483, SLC22A17, ONECUT1, SYT5, WIF1, ATF7, GTF2F2, MYO15B, LY6G5C, SCN4A, RNF2

Down-regulated or lower (300):
AAMP AARSD1 ABCA4 ABHD6 ABI2 ACR ACSM1 ADAM15 ADH7 ADSS2 AHDC1 AKR7A3 ALOX12 AMBP ANP32B ANP32E ARMC8 ASAP3 ASPM ATP2A2 ATP4B ATP6V0A2 ATP8A1 BABAM1 BBOX1
BCL9 BCORL1 BEAN1 BTN2A2 BTN3A2 BUB1 C14orf93 C1orf50 CACNB3 CACNG4 CCL5 CCNL2 CCNO CCR5 CDC25A CDT1 CELA3B CERS2 CGRRF1 CLDN14 CLEC4E CLSTN1 CLUHP3 CMAS CNIH4
CNOT1 CNTNAP1 CRBN CYLC2 CYP2A7 CYP3A7 DDC DDX18 DDX42 DEPDC5 DIAPH1 DLGAP1 DLX4 DONSON DSC2 DZIP1 EBI3 ECPAS EDRF1 ELAC2 ELF2 ELOB EMILIN1 ERICH1 ESPL1
EVPL FABP1 FABP4 FAM3A FASTKD2 FCGRT FHOD1 FOS FRS3 FTSJ3 FURIN FUT3 GABARAPL3 GABPB1-IT1 GABRE GALK2 GCGR GDF10 GINS3 GJB3 GMCL1 GNPAT GOSR1 GPI GPR52
GRIK3 GRIP2 GTF3C1 H3-4 HAX1 HDAC4 HTR1D IARS2 IMPA2 INCENP IP6K1 ITGB1BP2 ITPR2 JCHAIN JRK KATNA1 KCNK7 KCTD2 KIF5C KIFAP3 KISS1 KLK7 KREMEN2 KRT35 KRT37
LDHB LDLR LECT2 LGALSL LINC02249 LIPC LOC399491 LOC81691 LPA LRP8 LRRC31 LTB4R LTC4S LUC7L3 LYL1 LYPLA1 LYPLA2P1 MAFG MAIP1 MAP3K6 MAS1 MLH3 MLYCD MMP24 MPO
MRPL35 MTARC2 MUL1 MYC N4BP2L2-IT2 NAA80 NBEA NDE1 NDUFA10 NDUFB6 NDUFS1 NECTIN1 NGF NIF3L1 NOL11 NPAT NPC1L1 NPY6RP NTHL1 NUBP2 NUDC OLFML1 OR2S2 PALB2 PARN
PATJ PDE6G PF4 PFN1 PGK2 PHF20L1 PHLPP2 PHTF2 PIAS1 PIERCE1 PIGC PIGZ PIKFYVE PIN4 PKP3 PLA2G2E PLA2G3 PLA2G6 PLCE1 PMF1 PNMA2 POLR3E POMT1 POT1 PPDPF
PPIB PRKACG PRND PROZ PRPS1L1 PRRC2C PRSS8 PSMB1 PSMD11 PUM3 PURA PUS7 PXMP2 RAB33A RAN RBM5 RECQL4 RFC2 RFX7 RGS5 RIMS3 RPL39 RPS14 RPS15A RPS23
RPS3A RPS6 RRAD RRM2 RUFY2 SART3 SASH1 SCARB1 SDHB SDHC SEMA4G SETBP1 SFT2D2 SH2B1 SIGLEC8 SINHCAF SKP2 SLC19A3 SLC22A1 SLC25A38 SLC35E2B SLC5A2 SLCO1A2 SMG6 SMPD1
SNTB2 SPATA6L SPHK2 SPTBN4 SUCLG1 SUOX SVEP1 SYCP2 TATDN2 TERF2IP TES THOC5 THUMPD2 TMEM39A TNFRSF25 TNK1 TP53BP2 TRH TRIM48 TRIM66 TRIM68 TRMT13 TTI2 TUT4 TXNDC9
UBE2D2 UBXN2B UGT2B15 UMPS URI1 USP21 USP29 UTP25 VAMP5 WDR45B WDR74 WWOX YBX2 ZBTB1 ZBTB18 ZBTB40 ZFTA ZNF146 ZNF202 ZNF207 ZNF3 ZNF384 ZNF764 ZPBP ZZEF1
